Set: CPC009 A375 6H-vorinostat-10.0
Species: Homo sapiens
Database: Enrichr library LINCS L1000 Chem Pert
Set type: genes differentially expressed after treatment with a drug or compound
Resource: https://clue.io/

Up-regulated or higher (156):
ABCA3, ACAT2, ACSBG2, ADAR, ADGRV1, ADK, ADRA1A, AGRN, AHCYL2, AKR1C2, ALAD, ALAS1, ALDH7A1, ANGPTL4, ANKRA2, ANXA11, AP3B1, APOE, ARHGAP28, ARHGAP35, ARHGEF18, ASIP, ASPM, ATXN2L, AURKA,
AVEN, BAP1, BAX, BNIP3, BTF3P11, C10orf95, C6orf62, C9orf40, CA12, CA5BP1, CACNA1D, CALCRL, CCDC144A, CCKBR, CCNA1, CCNA2, CD164, CD1B, CD36, CDKN2A, CHRDL1, CMPK1, COL18A1, COL1A1, COPS7B,
COPS8, CORO1A, CREBL2, CREG1, CREM, CRH, CTNNA1, CTTN, CYP1B1, CYP2A7, DAG1, DAPK1, DDX52, DHRS12, DICER1, DKK3, DMTN, DNAH3, DR1, DRD1, DSG2, DST, DUSP22, EDNRA, EIF2D,
ELK1, EPHA3, EPOR, ESRRA, ETV2, FAS, FBXL12, FFAR2, FGF7, FLAD1, FZD9, GADD45A, GHR, GNAI3, GNAQ, GNB5, GOLGB1, GPD2, GRM1, GTF2H3, H2AX, HERC6, HFE, HLA-C, HMOX2,
IFT74, IGFBP1, IGHM, IL17RC, IL27RA, IRS1, ITGB3, ITM2B, ITPR2, ITSN1, KIF18B, KLK13, LAMA3, LHFPL6, LOC220594, MAP3K4, MAPK9, MCOLN1, MPIG6B, MTERF3, MTF2, NAXD, NFIB, NOL3, NPAS2,
NPBWR2, NR0B1, NR0B2, NR2F6, NR3C1, NSG2, NUDCD3, NUP188, PAGR1, PGM1, PLS1, PMPCA, PNLIPRP2, POGLUT2, PPIG, PRCP, PRKCQ, PTPRC, RARB, RASA1, SNX6, ST3GAL6, TAF7L, TEDC2, TLL2,
TRIM2, USP22, VWA7, ZNF451, ZNF586, ZSCAN32

Down-regulated or lower (74):
AASDHPPT ABCB6 ACTR2 AGER ARHGAP25 ARHGAP33 ATP5PO ATP6V1C1 ATP9A B3GALT1 BCL10 BDH2 BHLHE40 BMP6 BOP1 BRAP BTG3 CACNG2 CALU CAPZA2 CASP3 CDHR5 CDX1 CHD3 CISD1
CLASRP CLCC1 CLEC7A CSPG5 CYP2A7P1 DDX3X DMAC2L DNAI2 EHBP1 EIF4A1 EIF5A FGA FHL2 FMO4 GINS4 H3C8 HBB HLA-DMA HR44 HRC HRH3 IFNA14 IRF5 JMJD6 JPT2
KNL1 LINC01565 LPGAT1 LRP10 LYRM1 MAPKAPK2 METRN MMP2 NCK2 NOX4 PCM1 PPAN PTPN1 PTPRF PTPRJ RFX5 RUVBL1 SESN1 SH3BP5 SNHG20 TMCO1 TNPO2 URI1 VPS72
